Organism: Homo sapiens
Source: Harmonizome dataset CM4AI KOLF21J CRISPRi Gene Perturbation Atlas
Set type: gene perturbation
Association: gene-gene perturbation associations by differential expression of gene A following perturbation of gene B
Measurement: gene expression by RNA-seq

Increased expression (262):
C4orf50, TMPRSS6, HSDL1, CD163L1, CFAP47, FAM110D, S100A16, ADRB2, CLDN14, NOX3, PRSS21, TDRD12, SLC22A1, ASIC4, OR2B6, WNT9B, RARA, ZNF786, RIMBP2, NRGN, ATP10B, TMC8, TRIM73, RPA4, LPAR5,
NUTM2F, LCP1, FAM153A, NLRP14, MEP1B, MAG, CORO1A, CACNG3, FMC1, ERICH6, FAM216B, TRIM7, CATSPERD, SIRT4, ZCCHC18, OR6A2, ZNF625, SRR, ALK, NYAP2, SPOCK2, SLC5A1, TNRC6B, ASMT, SIGLECL1,
C11orf86, STKLD1, THRSP, CA4, GPR75, RAPSN, TRPV3, COX4I2, CXCL2, C19orf73, ELF4, CYP2E1, NANOS3, C19orf67, OR10A2, UST, MRPL53, RIMBP3, DCAF4L1, TOMM20L, NCF1, SEC23B, ZFP57, CES5A, PRMT5,
SSTR5, GABRA4, HNRNPA1L2, SIGLEC5, TRIM16, FGL2, TMEM100, ZNF662, FAM240C, UNC93A, OPRM1, PNLIPRP1, TRPC7, KRT80, GIPR, ABCC11, TMPRSS3, PROC, TMEM47, ASB6, MYEOV, GBP3, EIF2S3B, IL6ST-DT, ANKRD42-DT,
H3-7, SMIM31, TMEM272, EZHIP, MUCL3, TUBB8B, TBXT, HTD2, CCN3, PPP4R3A, FCMR, GCSAM, ACMSD, TUBA3D, PTPRQ, PCDHA9, CAPN14, ZNF436, COX7A1, LIPF, ATP13A4, DNAI2, DDX43, TBX22, CLIP4,
ACTA1, GATA6, DYNAP, NPIPB7, C7orf57, S100G, CCDC124, C1QTNF2, SEMA3G, KLRF1, APOBEC4, HAPLN2, MSX2, DNAJC8, SEMA7A, BTN2A2, KCNA6, CDC20B, GATAD2A, BTNL9, ARR3, ZNF782, KAZALD1, ERICH6B, GOLGA6A,
HUS1B, CCL15, ZNF706, DHX9, ADIRF, ACKR3, TBC1D26, AGO1, ACSM1, OR13A1, TFAP2A, LRRC49, RSAD2, CSNK1G3, BRDT, MRLN, TEX19, TIPE2, RGCC, SLC38A8, TMPPE, CDH22, CYP2D6, IGIP, MAGEL2,
MMAA, FOXF1, ERVV-1, POU4F1, GALNTL5, MSMB, CHIC1, NCOA3, BMS1, BCL2A1, ZCCHC12, P2RX5, RNF128, KLK6, CHRNA1, CHRNA6, UTS2B, CFAP69, TPPP2, ZNF493, ITGAL, HAS1, RAD50, ITIH6, LTBR,
EBI3, DYRK2, RHOJ, RHOV, KRTAP13-4, ASCL1, CD33, AP3S1, C2orf78, REM2, CD22, BAAT, F7, DRP2, LCN10, CD68, DPPA3, GDE1, BFSP2, ATOH8, BMP5, KLLN, LKAAEAR1, DDX4, PPP1R3G,
PADI4, PADI1, NNMT, MYCL, TAS2R46, OR14A16, F13A1, GH1, VTCN1, FUT3, DAND5, SHBG, GTF2A2, GALNT5, NKPD1, LHX1, IL37, MMP10, IRX2, IL17B, FBXO33, PLIN3, ZFP90, PTPN14, ACVR1,
PSRC1, ZFC3H1, GSPT2, STC2, CCDC51, RAP2C, NXNL2, SMC2, IL17RE, CCDC40, TJP1, FDXR

Decreased expression (105):
- GRK4 (G protein-coupled receptor kinase 4)
- PYCR3 (pyrroline-5-carboxylate reductase 3)
- SPCS2 (signal peptidase complex subunit 2)
- TRIM25 (tripartite motif containing 25)
- RPRML (reprimo like)
- PLCXD2 (phosphatidylinositol specific phospholipase C X domain containing 2)
- AQP5 (aquaporin 5)
- GJD3 (gap junction protein delta 3)
- PGAP3 (post-GPI attachment to proteins phospholipase 3)
- FOXN2 (forkhead box N2)
- LRRIQ1 (leucine rich repeats and IQ motif containing 1)
- NGRN (neugrin, neurite outgrowth associated)
- PAX5 (paired box 5)
- ADH1A (alcohol dehydrogenase 1A (class I), alpha polypeptide)
- CIITA (class II major histocompatibility complex transactivator)
- PGAP2 (post-GPI attachment to proteins 2)
- ZNF791 (zinc finger protein 791)
- ZBTB22 (zinc finger and BTB domain containing 22)
- ADH6 (alcohol dehydrogenase 6 (class V))
- FBXO22 (F-box protein 22)
- SLC44A4 (solute carrier family 44 member 4)
- NPIPA5 (nuclear pore complex interacting protein family member A5)
- CRY2 (cryptochrome circadian regulator 2)
- F2 (coagulation factor II, thrombin)
- CNTN3 (contactin 3)
- PDLIM5 (PDZ and LIM domain 5)
- PRH1-TAS2R14 (PRH1-TAS2R14 readthrough)
- CATSPER2 (cation channel sperm associated 2)
- CD79B (CD79b molecule)
- CUL5 (cullin 5)
- CLDN23 (claudin 23)
- MRPL38 (mitochondrial ribosomal protein L38)
- MTMR11 (myotubularin related protein 11)
- LOX (lysyl oxidase)
- ZMAT1 (zinc finger matrin-type 1)
- TMEM141 (transmembrane protein 141)
- FOXL2 (forkhead box L2)
- GPR135 (G protein-coupled receptor 135)
- PLIN4 (perilipin 4)
- PPARGC1B (PPARG coactivator 1 beta)
- PMP22 (peripheral myelin protein 22)
- CPNE2 (copine 2)
- TMTC3 (transmembrane O-mannosyltransferase targeting cadherins 3)
- HSPA2 (heat shock protein family A (Hsp70) member 2)
- MAP2K3 (mitogen-activated protein kinase kinase 3)
- MRAS (muscle RAS oncogene homolog)
- DDHD2 (DDHD domain containing 2)
- IL1A (interleukin 1 alpha)
- MDGA1 (MAM domain containing glycosylphosphatidylinositol anchor 1)
- ILDR2 (immunoglobulin like domain containing receptor 2)
- C6orf132 (chromosome 6 open reading frame 132)
- VSTM4 (V-set and transmembrane domain containing 4)
- EOLA2 (endothelium and lymphocyte associated ASCH domain 2)
- FANCI (FA complementation group I)
- FAT2 (FAT atypical cadherin 2)
- IFI30 (IFI30 lysosomal thiol reductase)
- IFI35 (interferon induced protein 35)
- RIMKLA (ribosomal modification protein rimK like family member A)
- CCDC196 (coiled-coil domain containing 196)
- RAPGEF6 (Rap guanine nucleotide exchange factor 6)
- DRC11 (dynein regulatory complex subunit 11)
- ZFPM2 (zinc finger protein, FOG family member 2)
- TTLL13 (tubulin tyrosine ligase like 13)
- ITIH4 (inter-alpha-trypsin inhibitor heavy chain 4)
- PLCZ1 (phospholipase C zeta 1)
- SLC23A1 (solute carrier family 23 member 1)
- GLB1L (galactosidase beta 1 like)
- USP39 (ubiquitin specific peptidase 39)
- DUSP2 (dual specificity phosphatase 2)
- TBCA (tubulin folding cofactor A)
- NDUFA12 (NADH:ubiquinone oxidoreductase subunit A12)
- TMCC2 (transmembrane and coiled-coil domain family 2)
- VPS29 (VPS29 retromer complex component)
- DHX16 (DEAH-box helicase 16)
- FAM222B (family with sequence similarity 222 member B)
- SNTA1 (syntrophin alpha 1)
- ZNF546 (zinc finger protein 546)
- SLC14A2 (solute carrier family 14 member 2)
- PAGR1 (PAXIP1 associated glutamate rich protein 1)
- RPL18A (ribosomal protein L18a)
- ZNF250 (zinc finger protein 250)
- WDR13 (WD repeat domain 13)
- PLCXD3 (phosphatidylinositol specific phospholipase C X domain containing 3)
- LTC4S (leukotriene C4 synthase)
- GPR162 (G protein-coupled receptor 162)
- CERCAM (cerebral endothelial cell adhesion molecule)
- TP53TG5 (TP53 target 5)
- C4orf46 (chromosome 4 open reading frame 46)
- CMKLR1 (chemerin chemokine-like receptor 1)
- IFITM1 (interferon induced transmembrane protein 1)
- B3GAT3 (beta-1,3-glucuronyltransferase 3)
- GDF3 (growth differentiation factor 3)
- NPIPB2 (nuclear pore complex interacting protein family member B2)
- RUNX1 (RUNX family transcription factor 1)
- ECHDC2 (enoyl-CoA hydratase domain containing 2)
- PHB2 (prohibitin 2)
- ASTN2 (astrotactin 2)
- GPR37 (G protein-coupled receptor 37)
- HMGN5 (high mobility group nucleosome binding domain 5)
- CCDC8 (coiled-coil domain containing 8 subunit of 3M complex)
- BOD1L1 (biorientation of chromosomes in cell division 1 like 1)
- SMIM13 (small integral membrane protein 13)
- YRDC (yrdC N6-threonylcarbamoyltransferase domain containing)
- ZNF600 (zinc finger protein 600)
- UBAP1 (ubiquitin associated protein 1)

Gene set: CIB2
calcium and integrin binding family member 2. The protein encoded by this gene is similar to that of KIP/CIB, calcineurin B, and calmodulin. The encoded protein is a calcium-binding regulatory protein that interacts with DNA-dependent protein kinase catalytic subunits (DNA-PKcs), and it is involved in photoreceptor cell maintenance. Mutations in this gene cause deafness, autosomal recessive, 48 (DFNB48), and also Usher syndrome 1J (USH1J). Alternative splicing results in multiple transcript variants. [provided by RefSeq, Jul 2014] (NCBI Entrez Gene Database, 10518)
